# VIM

Organism: Homo sapiens
Source: Harmonizome dataset CM4AI KOLF21J CRISPRi Gene Perturbation Atlas
Set type: gene perturbation
Association: gene-gene perturbation associations by differential expression of gene A following perturbation of gene B
Measurement: gene expression by RNA-seq

vimentin. This gene encodes a member of the intermediate filament family. Intermediate filamentents, along with microtubules and actin microfilaments, make up the cytoskeleton. The protein encoded by this gene is responsible for maintaining cell shape, integrity of the cytoplasm, and stabilizing cytoskeletal interactions. It is also involved in the immune response, and controls the transport of low-density lipoprotein (LDL)-derived cholesterol from a lysosome to the site of esterification. It functions as an organizer of a number of critical proteins involved in attachment, migration, and cell signaling. Mutations in this gene causes a dominant, pulverulent cataract.[provided by RefSeq, Jun 2009] (NCBI Entrez Gene Database, 7431)

Increased expression (219):
PLEKHG7, SLC25A47, NOL3, XCL1, ASB10, ADH1A, GIMAP2, HCRTR2, BIRC7, TRPV5, PCDHGB3, PNMA5, ENPP6, ZACN, ARID3C, PARP3, ZSCAN5B, CRB1, GPR151, OR2B6, UNC13C, C3orf22, CD69, CLEC5A, RNF39,
SLC22A7, GALP, IRX1, NRGN, NEUROD1, ASCL4, NLRP9, LPO, GALR2, UCP1, OCSTAMP, OR1D2, GMNC, LGR5, PNOC, TBATA, OXT, BHMT2, PRDM15, ZNF648, OR9H1, TMEM275, MCHR2, CD300LF, PNLIPRP2,
MYH8, OR52K2, MYEOV, GC, FCMR, TCIM, DIPK2B, OR1R1, EXOC1L, TMDD1, TMT1B, LOC124903372, C20orf204, SERTM2, CPHXL, JAML, ATP4B, OSTN, SAMD15, SECTM1, CD300LG, RLBP1, ISM2, RGS9BP, SPDYE6,
COL19A1, NTRK2, SBK3, TUBA3E, CCDC17, PIWIL1, C1QL4, TACSTD2, CACNA1S, CD79A, OR8D4, THPO, FBXO44, TNFRSF17, CFHR3, FNDC8, SLC6A13, NPHS2, CPA2, PAGE4, CLEC4F, IL36R, C2CD4A, EVPLL, CTAGE9,
CLRN1, GPR12, GLYATL3, ERICH4, NOG, GRIN1, OXGR1, OR56A4, KCNA6, SUPT20HL1, VWA7, SEC14L3, TEKT5, PHACTR3, GPR150, SERPINB4, LAMB4, WNT10B, DRC1, ZNF835, FOXN1, EFCC1, PGR, IGLL1, CYP26B1,
ZCCHC12, RAB40AL, SPEF1, ITGB7, ZC3H12D, AMH, GPR62, GOLGA8M, ADRA1B, AGR3, ACSM4, SUN3, TGM5, GLT6D1, MLC1, SYTL5, TGM4, CACNA2D4, GRAPL, OR10G3, ANKRD62, C10orf120, C17orf107, GGN, PADI1,
PADI4, CHAD, STAB1, TANC2, STX17, HSD3B7, TMEM86A, CD163L1, F11R, HAX1, CAPN1, DNAJC8, GART, VARS2, POLD3, DDX50, ZNF804A, CARD8, ADAMTS1, MAP3K2, SYT1, SMIM3, VEGFC, CDK16, PRDX6,
RAB13, GON7, DYNC2LI1, NANS, CAPN12, SLC5A12, APOOL, PSMA1, ACSL4, GET3, POU2AF1, ASAH1, SLC35F6, CMTM2, EIF3B, PTPN21, ZNF212, RALGPS2, C19orf18, SLC39A4, DYDC1, ALG1, ZNF74, LRP2, BOLA1,
PLPP4, PPP1R3C, WDR44, NPPC, SLC22A1, SFRP5, PLCD4, AKAP5, PHF23, SH3BP1, PAN2, CDK5RAP3, LGALSL, DCHS1, ZNF883, CTU2, BLVRA, EMC6, LSM8

Decreased expression (109):
- PSORS1C2 (psoriasis susceptibility 1 candidate 2)
- ALS2CL (ALS2 C-terminal like)
- MARCHF10 (membrane associated ring-CH-type finger 10)
- GFRA3 (GDNF family receptor alpha 3)
- WFDC8 (WAP four-disulfide core domain 8)
- WDR87 (WD repeat domain 87)
- S100A14 (S100 calcium binding protein A14)
- ADRA1A (adrenoceptor alpha 1A)
- SPAM1 (sperm adhesion molecule 1)
- PTPN7 (protein tyrosine phosphatase non-receptor type 7)
- ACOX2 (acyl-CoA oxidase 2)
- LRRC36 (leucine rich repeat containing 36)
- LRRC61 (leucine rich repeat containing 61)
- HES7 (hes family bHLH transcription factor 7)
- LRRC56 (leucine rich repeat containing 56)
- SERPINE1 (serpin family E member 1)
- NHLRC1 (NHL repeat containing E3 ubiquitin protein ligase 1)
- PRSS21 (serine protease 21)
- CD22 (CD22 molecule)
- RBM15B (RNA binding motif protein 15B)
- LDLRAD2 (low density lipoprotein receptor class A domain containing 2)
- LRRC25 (leucine rich repeat containing 25)
- NT5C1B (5'-nucleotidase, cytosolic IB)
- VN1R1 (vomeronasal 1 receptor 1)
- IGSF22 (immunoglobulin superfamily member 22)
- MRC1 (mannose receptor C-type 1)
- THSD1 (thrombospondin type 1 domain containing 1)
- DDX28 (DEAD-box helicase 28)
- COPRS (coordinator of PRMT5 and differentiation stimulator)
- CTBP2 (C-terminal binding protein 2)
- NAA35 (N-alpha-acetyltransferase 35, NatC auxiliary subunit)
- WNT3 (Wnt family member 3)
- MED20 (mediator complex subunit 20)
- UBL5 (ubiquitin like 5)
- SLC9A9 (solute carrier family 9 member A9)
- FBXL5 (F-box and leucine rich repeat protein 5)
- RIPOR2 (RHO family interacting cell polarization regulator 2)
- CIAO3 (cytosolic iron-sulfur assembly component 3)
- CLEC2L (C-type lectin domain family 2 member L)
- CTR9 (CTR9 component of Paf1/RNA polymerase II complex)
- ACTN3 (actinin alpha 3)
- ACTB (actin beta)
- LRP5 (LDL receptor related protein 5)
- PBDC1 (polysaccharide biosynthesis domain containing 1)
- AIF1 (allograft inflammatory factor 1)
- SIRT4 (sirtuin 4)
- SVEP1 (sushi, von Willebrand factor type A, EGF and pentraxin domain containing 1)
- OTOA (otoancorin)
- TRIM17 (tripartite motif containing 17)
- COX7A1 (cytochrome c oxidase subunit 7A1)
- FGF18 (fibroblast growth factor 18)
- PF4 (platelet factor 4)
- DKK2 (dickkopf Wnt signaling pathway inhibitor 2)
- VSTM5 (V-set and transmembrane domain containing 5)
- GSAP (gamma-secretase activating protein)
- SLC44A4 (solute carrier family 44 member 4)
- AZIN2 (antizyme inhibitor 2)
- EGFL6 (EGF like domain multiple 6)
- CAMK1 (calcium/calmodulin dependent protein kinase I)
- BDP1 (BDP1 general transcription factor IIIB subunit)
- NCBP1 (nuclear cap binding protein subunit 1)
- SORBS1 (sorbin and SH3 domain containing 1)
- RAB42 (RAB42, member RAS oncogene family)
- TTC17 (tetratricopeptide repeat domain 17)
- BMAL1 (basic helix-loop-helix ARNT like 1)
- C2orf68 (chromosome 2 open reading frame 68)
- TMEM229A (transmembrane protein 229A)
- LSMEM2 (leucine rich single-pass membrane protein 2)
- GLRA1 (glycine receptor alpha 1)
- FNBP1 (formin binding protein 1)
- SNX4 (sorting nexin 4)
- CCL25 (C-C motif chemokine ligand 25)
- TLR3 (toll like receptor 3)
- SSC5D (scavenger receptor cysteine rich family member with 5 domains)
- OR3A2 (olfactory receptor family 3 subfamily A member 2)
- FAM110B (family with sequence similarity 110 member B)
- DGUOK (deoxyguanosine kinase)
- HMGB2 (high mobility group box 2)
- TPRG1 (tumor protein p63 regulated 1)
- CDC42BPA (CDC42 binding protein kinase alpha)
- N4BP2 (NEDD4 binding protein 2)
- PCDHB3 (protocadherin beta 3)
- CRACR2A (calcium release activated channel regulator 2A)
- NME9 (NME/NM23 family member 9)
- PHTF2 (putative homeodomain transcription factor 2)
- ERG28 (ergosterol biosynthesis 28 homolog)
- MARCHF2 (membrane associated ring-CH-type finger 2)
- RRS1 (regulator of ribosome synthesis 1)
- CATSPER4 (cation channel sperm associated 4)
- TRAPPC1 (trafficking protein particle complex subunit 1)
- EZH1 (enhancer of zeste 1 polycomb repressive complex 2 subunit)
- RAD54L2 (RAD54 like 2)
- RYR1 (ryanodine receptor 1)
- CNKSR3 (CNKSR family member 3)
- LIN54 (lin-54 DREAM MuvB core complex component)
- TMEM190 (transmembrane protein 190)
- FHIT (fragile histidine triad diadenosine triphosphatase)
- TRAPPC2 (trafficking protein particle complex subunit 2)
- KIAA0040 (KIAA0040)
- LPCAT3 (lysophosphatidylcholine acyltransferase 3)
- NT5C (5', 3'-nucleotidase, cytosolic)
- PTDSS2 (phosphatidylserine synthase 2)
- SIAH2 (siah E3 ubiquitin protein ligase 2)
- GNAT2 (G protein subunit alpha transducin 2)
- PMEPA1 (prostate transmembrane protein, androgen induced 1)
- CAMKK1 (calcium/calmodulin dependent protein kinase kinase 1)
- IQCC (IQ motif containing C)
- CCDC82 (coiled-coil domain containing 82)
- PATJ (PATJ crumbs cell polarity complex component)
